Organism: Rattus norvegicus
Source: Enrichr library DrugMatrix
Set type: genes differentially expressed in rat or human cells and tissues after a compound
Resource: https://ntp.niehs.nih.gov/drugmatrix/

Up-regulated or higher (313):
Ndufb5 Tgoln2 Mfsd2a Ywhah Arl8b Zfand6 Cyp3a23-3a1 Slc2a2 Ppp1cb Chchd3 Fmo3 Ugdh Ninj1 Rbbp7 Prdx2 Mat1a Acta2 Lmf2 Psmb4 Ppcs Atp1b1 Bckdhb Cd14 Fmc1 Herpud1
Cyp51 Alb Ran Rack1 Masp2 Cyp2c22 C1qbp Ebpl Trpm7 Mrpl17 Ubl3 Fabp1 Afg3l2 Cidea Irak1 Nupr1 Ece1 Tspan31 Cpeb4 Mpc1 Mrpl53 Igfbp2 Reep6 Tsc22d3 Cct2
Fahd2a Rps3a Mrps30 Vmp1 Nme1 Ephx1 Rpl29 Pold4 Sar1b Tmed7 Plpp5 Commd6 Rab5if Timm13 Glrx3 Tmem150a G6pd Ddx21 Pdlim1 Pnpla2 Atp5f1a Ipo7 Atp5mf Cyp7a1 Slc38a2
Pfkfb1 Hprt1 Ptcd3 Hmgcr Retreg1 Vdac2 Selenop Gtf2h5 Lypla2 Clpx Rps5 Yae1 Acly Rpl13a Sub1 Acaa1b Fads1 Cdk9 Rps20 Bola3 Uqcrh Hnrnpm Lurap1l Cycs Ttn
Akr1c14 Ndufb8 Bkgd RGD1564906 Dusp11 Ipo4 Pcbp1 Rnf139 Rnf130 Ciao2a Rps10 Inmt Rps11 Gstt3 Rtcb C5l1 Zfp638 Rps15 Otc Apoo Sult1a1 Rps7-ps20 Pef1 Cmbl Uba3
Gspt1 Aox1 Pbld1 Ndufa3 Ube2g2 Acox1 RGD1565157 Ndfip1 Timm10 Slc25a3 Mdh2 Havcr1 Chmp5 Mal2 Ugp2 Hnrnpk Mrpl16 Ppa1 Gck Zfp189 Apoa1 Fth1 Atp5pb Kars1 Uba2
Minpp1 Psma6 Timm23 Cyb5a Uqcrc2 Timm10b Tmem97 Cstb Nudt4 Cyp2c6 Prdx1 Pgam1 Nrbp2 Atp5mc1 Orm1 Itpa Psma2 Alas1 Tpsb2 Arf4 Atp5f1d Parp16 Nr1h4 Ak2 Rbm39
Gsr Phb2 Bcap31 LOC302085 Ehhadh Hspe1 Gch1 Fasn Gstm1 Gsta3 Tram1 Fkbp11 Cdv3l1 Aadat Rps8 Aldh6a1 Pitrm1 Mrps27 Polg2 Chpt1 Tat Mtss1 Abat Gc Mif Emc3
Tceal8 Rad23b Pxmp2 Ugt2b15 Cth Snx2 Zfp354a Krcc1 Cyp3a18 Eif3h Tmem205 Rps17 Pdcd2 Rpl10a Tsku Gstp1 Aopep Rpl35a Eif4e Cltc UGT1A6 Rpl10 Atp5f1c Selenof Tmed2
Akr7a3 Tfrc Adora3 Me1 Comt Uox Enc1 Hsd17b10 As3mt Eif5 Nqo1 Ifrd1 Cdc50a Rps19 Slc40a1 Chka Ndufb11 Etfb Ctsc Popdc2 Timm8a1 Clk4 Adh1c Calm2 Txn1
Hoga1 Mapk6 Pgcka1 Nipsnap1 Nudt7 Btf3 Tacr1 Kdelr2 Dstn Spcs3 Per1 Hmgb1 Glod5 Gclc Rpl32 Chrnb3 Ola1 Acsl4 Cldn3 Cox7b Lactb2 Rpl12 Nop10 Sds Upb1
Zc3h15-ps3 Ankrd13c Ivns1abp Rida Hibadh Vdac3 Pgrmc1 Os9 Psmb3 Acadm Psmb2 Prkar1a Gsta2 Smim7 Hebp1 Tm4sf4 Il6r Arg1 Psme2 Scp2 Decr1 Hypk Glyatl2 Hsd17b12 Atp5po
Trap1 Mrps28 Ywhae Hadh Nme2 Rps6 Nlgn2 Rpsa Kgd4 Pnrc1 Prodh1 Ctsl

Down-regulated or lower (287):
Stmn1 Mag Pccb Osbpl9 Glul Apoe Csad Sparc Rpl23 Isca2 Pfdn5 Capn15 Scn4a LOC366772 Tagln2 Hal Sod1 Clec4f Hspa8 Stat2 Pgk1 Cd302 Tmbim6 Cyp1a2 Proc
Asgr1 Rab38 Mcrip2 Tmem53 Lias Khk Abcc6 Mtarc1 Xylb C4bpa Alcam Ca3 Nt5e Pmvk Perp Tst Serpina11 Cyp2e1 F10 Acad8 Pigr Gda Vkorc1 Ammecr1l Bri3
Stard10 Cpn1 Cdo1 Retsat Plcg1 Rpl6 Ahcy Smpd1 Cxcl12 Vps51 Mbl1 Furin Lcat Mrpl28 Dmgdh Apoc1 Irf2bpl Uso1 Prodh2 Tprg1l C3 Fbxw5 Rpl39 Faap24 Hikeshi
Itih4 Plk2 Nfe2l2 Npc2 Hao2 Tubb4b Apoa2 Pgap2 Pabir1 Gamt Thap3 Inhbe Hacl1 Itm2c Sars1 Cela1 HSD3B Slco2b1 Nptxr Ldha Hspa5 Rai14 Ibsp Cd74 Adi1
Sert1 Slc22a7 Gucy1b2 Rcbtb2 Smim14 Stac3 Atp6v0b G0s2 Dlc1 Mrps5 Cideb Rbp1 Pnp Acaa2 Acp2 Pitpnb Stt3b Acadl Kmt2b Ltbp4 Stbd1 Eci3 Prkd3 Akr1a1 Rpp14
Trir Tsc22d1 Lipc Papss2 Lrpap1 Flna Psmd2 Ier2 Arap1 Abcb11 Apcs Fos Ccl6 Cxxc5 Psmg1 Snw1 Plpp3 Wbp1l Pemt Ctsf Azgp1 Srrm2 Slc38a3 Psmd4 Urah
Sec11a Prph Ddc Fcna Ephx2 Hp Acads Hsd17b6 Gne Net1 Clp1 Ube2b Pxmp4 Copz1 Nme3 Oaf Cfi Rbm10 Amacr Mpnd Txndc15 Egfr Nap1l4 C9 C4bpb
Slc6a13 Jade1 Dpys Kcna2 Gjb1 C1h19orf12 Dnpep Ei24 Rab11a Osgin1 Ghdc Cyp2a2 Psma4 Macrod1 Galnt2 Use1 Psme1 Ubl4a Swi5 Itih3 Csrp1 Ldhal1 Sult2a1 Spp2 Plbd2
Yipf1 Hspb8 Serping1 Yrdc Rarres2 Tyrobp Pklr Psmb7 Cops4 Cbs Xpo7 Nrep Cp SULT1C1 Sdhb Fetub Rnase4 Gnmt Pck1 Dpp4 Lhpp Bsg Rcl1 Ddx24 Asic3
Sc5d Ccdc126 Pon1 Crym Slc25a30 Baat Slc34a2 Rnf10 Gbe1 Lamtor2 Sult1e1 Spon2 Phlda3 Lman1 Smad5 Pts Acadvl Atp2b1 Pdia3 Ddx6 LOC100125365 Map2k5 Ccdc47 Kdelr1 Plg
Nipsnap3a Eln Cdipt Mgmt Mtarc2 Eef2 Cisd1 Rrbp1 C1qa Fcgrt Fabp7 Cmpk1 Ttc1 Pcmtd2 Msl2 Dapk1 Dus1l Atp5mc3 Banf1 Mxd4 Abhd2 Akr1d1 Serpina3n Cavin3 Vtn
C13h1orf115 Alas2 Puf60 Zfp36l1 Ftcd Serpina3c Hsd17b2 Med1 Slc25a25 Agxt2 Marchf6 Srd5a1

Gene list: Levamisole-120 mg/kg in Water-Rat-Liver-5d
